pou5f1 16518401 mesc lof mouse gpl1261 gds1824
Mus musculus, Enrichr library TF-LOF Expression from GEO

Study: GDS1824
Set type: genes differentially expressed after knockdown, knockout, mutation or overexpression of the named gene
Resource: http://www.ncbi.nlm.nih.gov/geo/

Up-regulated or higher (580):
2200002D01Rik 4921509J17Rik 5031439G07Rik Abca1 Abca3 Abtb2 Acbd3 Acta1 Acta2 Actn1 Adcy7 Adgrl2 Afap1l2 Ahnak AI415636 AI661453 Akt1 Amfr Amotl2 Ankrd44 Anxa1 Anxa2 Anxa3 Anxa4 Anxa5
Anxa7 Ap1s1 Ap2m1 Ap3d1 Apobr App Aprt Arhgap21 Arhgap23 Arhgap29 Arhgef16 Arhgef5 Arid3a Arih2 Arl2bp Arl4c Arpc1b Arpc5 Ascl2 Ass1 Atf5 Atp11a Atp1a1 Atp1b3 Atxn10
AU015836 AW540004 B4galt5 Bace1 Bag3 BB016042 Bbx Bcar1 Bcl2l1 Bcor Bend4 Bex3 Bhmt Bicd2 Bmp8b Btg2 Ca4 Cald1 Calm1 Capg Capn2 Card10 Cast Ccm2 Ccn1
Ccng1 Cd151 Cd82 Cd9 Cd99 Cdc42bpb Cdc42se1 Cdc50b Cdkn1a Cdkn1c Cdx2 Cebpb Cfl2 Chdh Chi3l1 Chkb Chpf2 Chpt1 Cidea Cited2 Ckb Cldn3 Cldn4 Cldn7 Clic1
Clic4 Cln6 Cmip Cmtm3 Cnn2 Col4a1 Col4a2 Col5a2 Cotl1 Cpeb2 Cpm Cptp Creb3 Crk Crlf2 Crtc3 Cryab Csf1 Csf2ra Csnk1g1 Csrnp1 Csrp1 Cstb Ctnna1 Ctr9
Ctsb Cttnbp2nl Cul7 Cyb5r3 Cyba D630045J12Rik Dag1 Dbi Ddr1 Dennd5a Dkk1 Dlg5 Dmkn Dnm2 Dsc2 Dsg2 Dsp Dtx2 Dusp10 Dusp9 Dynll2 Dynlt3 Dysf Eeig1 Efhd2
Efnb1 Egfr Ehd1 Elf3 Elovl1 Epb41l1 Epb41l5 Eppk1 Eps8l2 Erbb3 Erbin Esd Esrp2 Esx1 Ets1 Etv3 Exoc3l4 Fabp3 Fads2 Fam199x Fam76a Fam90a1b Farp1 Fat1 Fbxl12
Fbxl19 Fbxo21 Fem1b Fez2 Fgfbp1 Fgfr1 Fgfr2 Fhl1 Fhl2 Flnb Flnc Flot2 Flt1 Flvcr2 Fndc3b Fosl2 Foxj2 Frmd6 Frs2 Fthl17a Gab2 Gabarapl1 Gadd45b Gas2l1 Gata2
Ginm1 Gjb3 Gjb5 Glipr2 Glrx5 GM19270 Gnb2 Gng10 Gng12 Gpat3 Gpc1 Gpr137b-ps Greb1l Gsn Gss Gucd1 H19 H2-D1 H2-K1 H2-L Hand1 Hectd1 Hgsnat Hic2 Hip1
Hipk2 Hipk3 Hmga2 Hmgn5 Hmox1 Hoxa1 Hpgd Hpse Hspa1b Hspb1 Hspb8 Hspg2 Htatip2 Dap Id4 Ier5 Iffo2 Ift43 Igdcc3 Igf2 Igfbp4 Ilk Iqgap1 Iqsec1 Irf2bp2
Irf6 Irx3 Ist1 Itga3 Itga6 Itgav Itgb5 Itm2b Itprip Jade3 Jak1 Jun Kank1 Kctd10 Kctd15 Mpp1 Kirrel1 Kitl Klf6 Klhdc3 Krt18 Krt19 Krt7 Lad1 Lamp1
Lamp2 Larp4b Lasp1 Ldlrap1 Ldoc1 Lgals1 Lgals3 Lgals6 Lhfpl2 Limk2 Litaf Llgl2 Lonrf1 Lpgat1 Lpp Lrrc41 Lrrc75a Lrrc8b Lrrfip1 Lsr Lxn Lyn Lzts2 Magea9 Magi3
Map7d1 Mapkapk2 Marveld2 Mbd1 Mbd2 Mbnl2 Mbnl3 Mef2d Mex3b Mfsd12 Mgat4b Mir22hg Mkln1 Mmd Mmgt2 Mob3a Morc4 Mrtfb Msrb3 Msx2 Mt2 Mta3 Psap Mtf1 Mtpn
Myadm Myh10 Myl9 Myo1c Nabp1 Nav1 Ncoa2 Ncoa6 Ndrg1 Nek6 Nfkbia Nid1 Nrip1 Nrk Nsd3 Nuak1 Nudt4 Nxf7 Obsl1 Ogfr Olr1 Id3 Pacsin2 Pard6b Parm1
Parva Pawr Pbxip1 Pcgf5 Pdcd6ip Pdgfa Pdgfb Pdlim1 Pdlim7 Pea15a Peg10 Peg3 Perp Pex2 Phc2 Phf3 Phlda2 Phlda3 Phldb2 Phykpl Pias1 Pip4k2c Pip5k1a Pithd1 Pitpnm1
Plac1 Plaur Plec Plekhg2 Plekhh1 Plet1 Plin2 Plpp5 Plxna2 Poldip3 Pparg Ppp1r18 Ppp2r2c Prag1 Pramel13 Prickle1 Prkcd Prkcz Prmt2ip Prr13 Prss8 Prtg Ptbp3 Ptgr1 Ptpn12
Ptpn23 Purb Pvr Pmp22 Pxn Pygl Rab5c Rac1 Ralb Ralgds Rap2c Rapgef2 Rasd1 Rbbp7 Rbm46 Rbm47 Rbms1 Rbms2 Rcor1 Reep3 Reep5 Rell1 Rflnb Rhbdf1 Rhob
Rhoc Rhou Rhox6 Rhox9 Rnf103 Rnf128 Rnf14 Rpl13 Rras Rxra S100a11 S100a6 Samd4b Saraf Sbsn Scarb1 Sct Selenon Selenos Septin8 Septin9 Serpinb9b Serpinb9d Serpinb9g Serpinb9h
Serpine1 Serpine2 Serpinh1 Sertad2 Setd7 Sfmbt2 Sfn Sgce Sh3bp5 Sh3glb1 Sh3pxd2a Shisa5 Shroom3 Shtn1 Sidt2 Sin3b Slc25a20 Slc25a24 Slc2a1 Slc2a3 Slc30a2 Slc38a4 Slc40a1 Slc44a2 Slc4a2
Slc5a3 Smad6 Snai1 Snx33 Snx9 Soat1 Sorbs1 Sowahb Spint1 Sptan1 Sqstm1 Src Add1 Sri Srxn1 Ssbp3 Ssh1 Stard10 Stx2 Stx4a Syngr2 Synj1 Tagln Tagln2 Tanc2
Tax1bp3 Tbc1d8 Tbrg1 Tbx20 Tbx3 Tcf7l1 Tcirg1 Tcn2 Tead4 Tex19.1 Tex264 Tfap2c Tgfb1i1 Tgm2 Thbs1 Ticam1 Timp3 Tinagl1 Tjp1 Tle3 Tle6 Tln1 Tmbim1 Tmcc3 Tmed2
Tmem181c-ps Tmem33 Tmem37 Tmsb4x Tnfrsf12a Tnip1 Tnrc6a Tor1aip1 Lcp1 Tpcn1 Tpm1 Tpm2 Tpm3 Tpm4 Trim68 Trio Triobp Tsc22d1 Tshz1 Tspan9 Tubb6 Tug1 Ubc Ube2d2a Ube2h
Ube2q2 Ubxn4 Ugp2 Usp2 Usp24 Usp46 Vamp8 Vasp Vav2 Vav3 Vcl Vgll3 Vnn1 Vps53 Wac Wbp1l Wdr1 Wnt7b Wwc2 Wwtr1 Zbtb10 Zfand5 Zfp592 Zfp706 Zfx
Zmiz1 Zwint Zxdb Zxdc Zyx

Down-regulated or lower (445):
Rpap1, Spry4, Mcm6, Srm, Rrp1b, Ssbp4, Zbtb8a, Rnf17, Psrc1, Jag1, Cth, Aard, Mycn, Cobl, Prps1, BC023969, Xpot, BG076014, Ly6e, Hsf2bp, Gpa33, Glul, BB432628, Dmac1, Rrp9,
Zfp799, Kdm4c, Ak7, Mid1ip1, Zfp322a, Zcchc10, Zfp280c, Enox1, Sntb2, Psmg1, Akap19, 2810025M15Rik, Cdyl2, Rpl13a, AI467606, Tmem50a, Lrrc2, Cyb5a, Tle4, Zfp105, Dctpp1, Banf1, Tfam, Apela, Clns1a,
Ifitm1, Akr1b1, Aass, Esrrb, Lefty1, Sinhcaf, Tcl1, Tmem47, Mtfr1, Sigmar1, Etv1, Hsd17b11, Zfp365, Dnajc19, Rdm1, Phc1, Rnf138, Psme4, Mettl5, Mylpf, Spry2, Cnpy2, Sulf1, Snrpf, AA987127,
Adh5, Msh6, Tomm7, Cacybp, Txlng, Map7d2, Ak1, Zfp268, Lrp11, Ubr7, Pycard, Ndufb11b, Slc25a5, Dtymk, Tcf15, 2010204K13Rik, Ndufa7, Mrps24, Morc1, Znf41-ps, Ssbp1, BG976607, Morc3, Tdh, Laptm4b,
Pold2, Aldh18a1, Liph, Pbdc1, Gsta4, Nodal, Gpn1, Zic5, Enah, Nphs1, Polr2i, Tcea3, Apobec3, Pla2g1b, Socs3, Lrrc34, Ppat, Skil, LOC100504949, Pcolce, Mrpl18, Rbpms2, Hhex, Icam1, Cenpw,
Ipo5, Emb, Gpt2, Eras, Polr3g, Spred1, Csrp2, Fgf4, Rex2, Klf10, Calca, Zfp975, Nhp2, Hltf, Nacc1, Gid4, Pla2g10, Rcc2, Setx, Igdcc4, Ell2, Pim3, Mxi1, Upp1, Helb,
Urah, Mcl1, Gtpbp4, Polr2h, Mmrn2, Ccne1, Tenm4, Chac1, Gm4924, Terf1, Jarid2, Rpl39l, Chchd7, Pfkp, Slc25a33, Ctbp2, Kat2b, Taf1d, Rad54l, Ide, Zfp42, Med30, Pitpnc1, Eif1ax, Timm8a1,
Pura, Myrf, Syce2, Chek1, Plekha4, Fkbp5, Zcchc3, Ldlrad3, Igfbp2, Ephx2, Snhg8, Pycr1, Sephs2, Utf1, Tet1, Snx5, Utp14a, Hsd17b14, Dnmt3a, Ola1, Stk26, Lpar4, Rarg, Lefty2, Nufip2,
Zfp532, G2e3, Snhg3, Xlr5b, Foxp1, Sms, Pnp, Nipsnap1, Eps8, Tmem256, Pabpc4, Slc7a7, Zfp292, Nid2, Trh, Chchd10, Manba, Hsd17b12, Zic3, Glud1, Elovl4, Hnrnpl, L1td1, Snrpd1, Uqcc6,
Platr10, Gng3, Arl4a, Rian, Rasgrp2, Hmces, Nr0b1, Dpys, Lgr4, Zfp296, Fblim1, Dppa3, Foxh1, Epha4, Dab2, Abhd14a, Cdk2ap1, Lig1, Idi1, Cbx1, Pipox, Zfp982, Lsm6, Msi2, Anp32e,
Zfp961, Gtsf1l, Fam162a, Zfp979, Nampt, Apoe, Tm7sf3, Lifr, Mcf2, Bcl11a, Ccnd1, Supt16, Etv4, Nnt, Ncapd3, Bnc2, Mix23, Pdk1, Hirip3, Dnajc6, Twf2, Ooep, Atic, Shmt2, Cemip2,
Egr1, Isyna1, BG069607, 2500002B13Rik, Cmc2, Nop10, Commd1, Atad5, Nefh, Deptor, D17H6S56E-5, AU020094, Vegfc, Aplp1, Tcea1, Mmp2, Fkbp11, Trim28, Acp6, Zscan10, Ung, Cripto, Rimklb, Nolc1, Pgap6,
2610318N02Rik, 2810408B13Rik, Dhfr, H2az1, Get3, Klhl7, Strbp, Pcbp2, Prdm5, Pstk, Srgn, Gli1, Spc24, Adam23, Ankrd10, Hook1, Pnp2, Rcor2, Kdm5b, AI426862, Gfpt2, Pclaf, Rpl27, Prelid2, Zfp266,
Sarnp, Lsm5, Etaa1, Ltbp4, Pir, Dut, Rpl14-ps1, Mtf2, Slc27a2, Pald1, Fancl, Ipo4, Thop1, Nanog, Hnrnpab, Pou5f1, Gm14434, Pycr2, Snhg6, Epha2, Gcat, Pes1, Bacc1, Zfp991, Hmga1b,
Cenpv, C77370, Uchl4, Psat1, Klf2, Parp1, Hck, Xlr3b, Mkrn1, Socs2, Ifitm2, Shmt1, Meg3, Mcm3, Eef1d, Lamp3, Rrp1, Rnaseh2a, Tfdp2, Cenpp, Adgrl1, Mcm2, Rnf125, Slc25a36, Stmn2,
Esco2, Trim2, Selenoh, Mybl2, Gdf3, Ier2, Ctnnal1, Gbx2, Rpap3, Slc7a3, Nup62, Ifitm3, Chek2, Pfkl, Adk, Jam2, Hells, Suz12, Usp28, Cubn, Enpp3, Kdm3a, BB182297, Sox2, Dpy30,
Gnpnat1, Cisd1, Siva1, Tdrd12, Sod2, Elavl2, Rpe, Mreg, Ina, Ddx21, Dock6, Frrs1, Nfyb, Otx2, Prps2, Styxl2, Gli2, Ilf2, Klb, Fkbp4, Tubb5, Sap30, Dnajc21, Xrcc5, Mymx,
Dnmt3l, Kat6b, 1700097N02Rik, Enc1, Gas6, Pim2, Fzd5, Serbp1, Ube2t, Armc6, Phf11d, Tuba4a, Pcolce2, Aldh2, Zfp141, Gemin5, Zfp960, Msantd3, Fam169a, Mphosph8
